JAK2 KNOCKOUT MOUSE GSE26188 SAMPLE 1906
Mus musculus, KEA3, kinase perturbations GEO library

Content: genes that change after a single kinase is perturbed (GEO study)

Genes (317):
Rangrf Nudt7 Wfdc21 Cenpm Btbd19 Csad Igfals Iigp1b Slc38a2 Rbm31y Mcm10 Fam25a Sntg2 Tm6sf2 Rapgef4 Acacb Cyp2c68 Mvd Abcb1b Got1 1810064F22Rik Gdap2 Slc22a26 Olfml1 Nceh1
Hsd3b5 Hsd3b4 Adh4 Psmb9 Slc6a9 Phaf1 Ces3a Itih3 Gm12250 Nat8f6 Slco2a1 Ces3b Lsr Mkrn1 Tk1 Esr1 Orm1 Wdr45b Gm16551 Serpina11 Adgrf1 Il13ra1 Mtss1 Msmo1 Pla1a
Lifr Tspan4 Cyp2c23 Acss2 Akr1b1 Selenbp2 Atpsckmt B4galt1 Ttc39b Alas1 Crp Gm4956 Aacs Ctsc Cyp51 Htra4 B3galt1 Usp2 Snord49b C3 Sqle Qsox1 Sds BC023105 Arhgef26
C9 Hivep2 Cyp2c70 Cxcl9 Cyp7a1 Serpina12 Sdf2l1 Cyp2c39 Dbp Or10g1 Ugt2b1 Or5m9b Cdh1 Cfh Bhlhe41 Tpcn1 Cnp Hes6 Snord104 Eps15 Ablim3 Psmb10 Susd4 Smad9 Slc22a30
Prok1 Meiob Per3 Fkbp5 Ly6a Plxnc1 Kyat3 Gm8587 F10 Socs2 Zfp872 Mup3 Gbp11 Igf1 Ifi47 Zfp983 BC025446 Hsd3b2 Usp17ld Orm3 Sult3a2 Gm6710 Pms1 Irf5 Pfkfb3
Cdhr5 Thrsp Inhba Resf1 Urad Mela Serpina1d F11 Aldoc Selenow Hhex Nipal1 Prlr Homer2 Mr1 Serpina3k Camk1d Comt Ugcg Cyp3a44 Acot3 Cct6a Wsb1 AW112010 Mbl2
Tgm1 Npr2 Acly Cpq Wdr72 Mup1 Or2y12 Lyz2 Fgl1 Mir23b Avpr1a Phlda1 Mir27b Kyat1 Mt1 AY036118 Ifi27 Cib3 Inhca Lacc1 Helz2 Plcg1 Slc10a1 Nat8 Nat8f1 Cyp3a16
Lnx1 Foxq1 Ttc39c Cldn2 Slco1a1 Or10ad1c Cyp4f14 Pgap1 Pigr Acsm1 Vmn2r22 P2ry1 Slc25a30 Cyp7b1 Egfr Neb Efhd2 Ero1b Nup210 Cabyr Myc Gpcpd1 Sult5a1 Gdpd3 Slc10a2
Irgm2 Cyp2c67 Psmb8 Rangap1 Cux2 Pdia5 Gadd45g Cyp2c54 Apol9b Idi1 Capn8 Upp2 Iigp1c Akr1c19 C8b Tnfsf10 Magea5 Ugt2a3 Stard4 C1rb Klhl30 Rarres1 Zfpm1 Paqr9 Hsd17b2
Slc17a2 Etfbkmt Prdx4 Abhd2 Dapk1 Arid5b Gstm6 Lss Nrep Ugt2b37 Irf6 E2f8 Nmrk1 Serpina4-ps1 Cish Sdr9c7 Gbp7 Gna14 Enho Por Hamp C8a Nsdhl St3gal4 Keg1
Mup5 Ly6e Zbp1 Nampt Itih5 Srd5a1 Onecut1 Sult3a1 Hacl1 Gne Vegfa Gm14403 Gpc4 Cmah Pdilt Carmil1 Odc1 Mmd2 Csrp3 Fdft1 Zfp949 Serpina3c Sult2a8 Xbp1 A1bg
Acsm2 Fhit Fdps Igfbp5 Mug7-ps Errfi1 Fras1 Cadps2 Slc6a6 Acot9 Nat8f2 Vmn2r13 Snx10 Gbp6 Pros1 Apcs Lpin1 Zpr1 Tm7sf2 Pde4b Ces1b Plcxd2 Fmo2 Arhgef37 Ar
Fabp5 Abca8a Xist Vgll4 Plk3 Fmo3 Rdh11 Hmgcr Nat8f7 Mup21 Cyp3a13 Serping1 Aprt C6 Snx29 Mt2
